Set: BRD-K87909389_alvocidib_BT20_24_h_3.33_um
Species: Homo sapiens
Database: Harmonizome dataset LINCS L1000 CMAP Signatures of Differentially Expressed Genes for Small Molecules
Set type: small molecule perturbation
Association: gene-small molecule associations by differential expression of gene following small molecule perturbation
Measurement: gene expression by L1000 assay

Increased expression (108):
1060P11.3 ADRB2 AIF1 ANKRD36B AP3S1 ASNS ASPN ATP2B1 ATP2B4 BACE2 BLNK BSG CALD1 CCL20 CCN2 CERS6 COL11A1 COL4A5 COL5A2 COL6A3 CPE CTBS CTSC CXCL8 CYP51A1
DYNLT3 ECHDC2 ECM1 EGR1 ENO1 ENPP1 ENPP2 ESR1 F13A1 FAM162A FLRT2 FOLR1 GAS6 GNB5 GNL3L GOLGA8A GOLGA8B GPNMB GPX3 GSAP GUK1 GUSBP3 H1-2 IDS IGFBP3
ITGAV ITM2A KCTD12 LTB LTBP1 LYN MBP MEIS1 MXRA5 MXRA7 MYLK MYO6 NME1 NREP OSBPL1A PBX3 PECR PEG3 PLVAP POLR2L PPBP PRDX4 PRKAR2B PSPH PTN
RARRES2 RBP4 REEP5 SAMSN1 SCD SCG5 SCP2 SDC2 SEMA3A SERPINF1 SH3BGRL SLC16A7 SLC39A6 SMYD3 SOCS2 SRPRA SSR1 SSR3 SSR4 STC1 TBC1D9B THBS1 THY1 TIMP3 TM7SF2
TMEM14B TMEM259 TMEM45A TPP1 TRA2A TSPAN7 TYROBP VEGFA

Decreased expression (115):
- ADO (2-aminoethanethiol dioxygenase)
- AKR1B10 (aldo-keto reductase family 1 member B10)
- ANXA3 (annexin A3)
- APOBEC3B (apolipoprotein B mRNA editing enzyme catalytic subunit 3B)
- ARID4B (AT-rich interaction domain 4B)
- ASPM (assembly factor for spindle microtubules)
- ATMIN (ATM interactor)
- AURKA (aurora kinase A)
- BLCAP (BLCAP apoptosis inducing factor)
- BUB1 (BUB1 mitotic checkpoint serine/threonine kinase)
- CAB39 (calcium binding protein 39)
- CBR3 (carbonyl reductase 3)
- CCNA2 (cyclin A2)
- CCNB1 (cyclin B1)
- CCNB2 (cyclin B2)
- CDC20 (cell division cycle 20)
- CDC25B (cell division cycle 25B)
- CDCA3 (cell division cycle associated 3)
- CDCA8 (cell division cycle associated 8)
- CDKN3 (cyclin dependent kinase inhibitor 3)
- CENPA (centromere protein A)
- CENPE (centromere protein E)
- CENPF (centromere protein F)
- CENPN (centromere protein N)
- CHERP (calcium homeostasis endoplasmic reticulum protein)
- CLTA (clathrin light chain A)
- CRK (CRK proto-oncogene, adaptor protein)
- CSE1L (chromosome segregation 1 like)
- CSNK1D (casein kinase 1 delta)
- CSTF1 (cleavage stimulation factor subunit 1)
- CYP1B1 (cytochrome P450 family 1 subfamily B member 1)
- DAPK1 (death associated protein kinase 1)
- DLGAP5 (DLG associated protein 5)
- F2RL1 (F2R like trypsin receptor 1)
- FHL2 (four and a half LIM domains 2)
- FOXO3 (forkhead box O3)
- FZD7 (frizzled class receptor 7)
- GATA3 (GATA binding protein 3)
- GPRC5A (G protein-coupled receptor class C group 5 member A)
- GPSM2 (G protein signaling modulator 2)
- GPX2 (glutathione peroxidase 2)
- H2AX (H2A.X variant histone)
- HMMR (hyaluronan mediated motility receptor)
- HMOX1 (heme oxygenase 1)
- HSPA1A (heat shock protein family A (Hsp70) member 1A)
- HSPA8 (heat shock protein family A (Hsp70) member 8)
- IGFBP4 (insulin like growth factor binding protein 4)
- IRS2 (insulin receptor substrate 2)
- KAZN (kazrin, periplakin interacting protein)
- KIF20A (kinesin family member 20A)
- KIF23 (kinesin family member 23)
- KRT17 (keratin 17)
- KRT18 (keratin 18)
- KRT7 (keratin 7)
- LBR (lamin B receptor)
- LXN (latexin)
- MAFF (MAF bZIP transcription factor F)
- MBNL2 (muscleblind like splicing regulator 2)
- MELK (maternal embryonic leucine zipper kinase)
- MGP (matrix Gla protein)
- MICALL1 (MICAL like 1)
- MKI67 (marker of proliferation Ki-67)
- MMP7 (matrix metallopeptidase 7)
- MYC (MYC proto-oncogene, bHLH transcription factor)
- NDC80 (NDC80 kinetochore complex component)
- NEK2 (NIMA related kinase 2)
- NNMT (nicotinamide N-methyltransferase)
- NPY1R (neuropeptide Y receptor Y1)
- NUSAP1 (nucleolar and spindle associated protein 1)
- OLFM4 (olfactomedin 4)
- PDE4B (phosphodiesterase 4B)
- PLK1 (polo like kinase 1)
- PRC1 (protein regulator of cytokinesis 1)
- PTGER4 (prostaglandin E receptor 4)
- PUF60 (poly(U) binding splicing factor 60)
- PUM1 (pumilio RNA binding family member 1)
- RAE1 (ribonucleic acid export 1)
- RARRES1 (retinoic acid receptor responder 1)
- RNF114 (ring finger protein 114)
- RNPS1 (RNA binding protein with serine rich domain 1)
- S100A7 (S100 calcium binding protein A7)
- S100P (S100 calcium binding protein P)
- SCAND1 (SCAN domain containing 1)
- SERPINB5 (serpin family B member 5)
- SFN (stratifin)
- SLC38A2 (solute carrier family 38 member 2)
- SMC4 (structural maintenance of chromosomes 4)
- SOX9 (SRY-box transcription factor 9)
- SRGN (serglycin)
- SUV39H1 (SUV39H1 histone lysine methyltransferase)
- SYNRG (synergin gamma)
- TAB2 (TGF-beta activated kinase 1 (MAP3K7) binding protein 2)
- TCN1 (transcobalamin 1)
- TFAP2C (transcription factor AP-2 gamma)
- TIPARP (TCDD inducible poly(ADP-ribose) polymerase)
- TJP2 (tight junction protein 2)
- TLE1 (TLE family member 1, transcriptional corepressor)
- TOP2A (DNA topoisomerase II alpha)
- TPX2 (TPX2 microtubule nucleation factor)
- TSPYL5 (TSPY like 5)
- TTK (TTK protein kinase)
- TUBB4B (tubulin beta 4B class IVb)
- TXLNA (taxilin alpha)
- U2AF1 (U2 small nuclear RNA auxiliary factor 1)
- UBE2C (ubiquitin conjugating enzyme E2 C)
- UBE2S (ubiquitin conjugating enzyme E2 S)
- USP1 (ubiquitin specific peptidase 1)
- USP22 (ubiquitin specific peptidase 22)
- VAPB (VAMP associated protein B and C)
- VPS26A (VPS26 retromer complex component A)
- WDR82 (WD repeat domain 82)
- WEE1 (WEE1 G2 checkpoint kinase)
- YKT6 (YKT6 vesicular SNARE protein)
- YTHDF1 (YTH N6-methyladenosine RNA binding protein F1)
- ZNF217 (zinc finger protein 217)
